Organism: Homo sapiens
Source: Enrichr library L1000 Kinase and GPCR Perturbations
Set type: genes differentially expressed after knockdown, knockout, mutation or overexpression of the named gene
Resource: https://clue.io/

Up-regulated or higher (300):
AAAS ABCA7 ABCC5 ABHD6 ABHD8 ACKR5 ACVR1B ADAM10 ADAM15 ADAM7 ADGRE3 ADH1C ADRA1D AGAP2 AGTR2 ALDH5A1 ALG12 AMELY ANKLE2 ANO3 ANXA2P1 APLP1 APOC3 ARC ARFIP1
ARHGAP1 ARL3 ARL4D ATOH1 ATXN8OS AVL9 BACH1 BBS9 BMP8A BSPRY BTD BTN2A2 C8A CAPN10 CAPN3 CAPZB CCNG2 CCT8L2 CD209 CD37 CD3G CDC50A CDK10 CDKN1B CDX1
CDX4 CEMIP2 CHRNA9 CLDN7 CNR1 COL4A1 COL6A1 COLEC10 COQ6 CPNE7 CRBN CRHR2 CTNNA3 CTNNBIP1 CXCL2 CXCR1 CYLC2 CZIB DAPK1 DGLUCY DNAAF11 DNASE1L3 DUS2 ECH1 EEF1AKMT2
EML3 ENTR1 EPHX2 ERN1 EVX1 F10 F13B FAM117A FAM149B1 FBXL8 FGF8 FHOD1 FLCN FOXH1 FTH1P5 FZD4 G3BP1 GJB3 GK GNL2 GNPDA1 GNRH2 GPR135 GPR137 GPR39
GPRIN2 GPT GPX5 GUCY2C H2AC11 H2AC4 H6PD HEMK1 HNF4G HRAS IBTK ICE2 IFNA7 IL12A INPP5B INSL6 IQCE IQCH IQCK IRF2BP1 KATNIP KCNJ4 KDM4B KIAA0040 KLF15
KLHDC2 KLHL25 KLRD1 KMT2D LARP6 LCN1 LEPROT LIMK1 LNPEP LOC100129250 LRP3 LRRC17 LRRC3 LTA LY6G6C MAGEA10 MANBA MAP3K10 MBL1P MC2R MEPE MERTK MMP1 MMP17 MPG
MST1 MTNR1A MYBPH MYG1 N4BP2L1 NAA11 NAA40 NADK NARS2 NCR1 NCSTN NDUFA7 NEK3 NET1 NF1 NFKB2 NKAIN1 NKX2-5 NPDC1 NPY4R NPY5R NRP2 NTN3 NUDCD3 NXPH3
NYX OGFOD3 OR10C1 OR10H2 OR1F2P OR3A3 OR6A2 OR7A17 P2RX5 P2RY4 PACSIN3 PAX1 PAX7 PCDHGC3 PCSK6 PDE8B PDK4 PEX16 PFKM PHKG1 PITPNM1 PLA2R1 PLAAT2 PLOD1 PLSCR4
POLD4 POT1 PPARA PPCS PPIP5K2 PRRG2 PRRX2 PSD4 PSMD13 PSORS1C1 PVALB PYGO1 RAB33B RAP1GAP RARS1 RASSF7 RBMXL2 RBMY2FP RDH8 RFX1 RGS6 RGSL1 RHOT2 RHPN1-AS1 ROBO4
RPAP3 RPS23 RPS28 RPS6 RXFP3 RXYLT1 S100A3 SAMD9 SERPINA4 SERPINF2 SH3PXD2A SHTN1 SIT1 SLC22A1 SLC2A10 SLC34A1 SLC38A10 SLC38A6 SLC48A1 SLC7A7 SLC8A1 SOX21 SP3P SPG11 SPINT3
SSR1 SSTR3 SSX7 ST8SIA2 ST8SIA4 STK25 STOML1 STXBP2 STXBP3 SUGP1 SULT2A1 SYT17 TAS2R7 TAT TBX10 TBX2 TCP11 TCTN1 TESMIN TFCP2L1 THG1L TLN2 TMCO6 TMEM222 TMEM80
TNXB TOP3B TPSB2 TPT1 TRAF2 TREX2 TRPC7 TSSK1B TTC22 TTC9 UBE2D1 ULBP1 ULK1 ULK4 UQCRC1 UTP14A VPS26C WNT6 XPNPEP2 ZNF268 ZNF544 ZNF665 ZNF816 ZNF839 ZNHIT1

Down-regulated or lower (300):
DPF1, RAB4A, KIF25, GLP1R, DCAF13, SPTAN1, MAPRE1, RRH, TOB2, FUBP3, FIG4, MAPK1IP1L, RBM19, PSMD12, ADCK2, GP6, SLC25A21, RIPPLY3, RNASEH2A, CCNP, ZNF215, CIITA, KLHL36, CCNT2, PIGH,
CST4, SNIP1, SBSPON, ASPM, MC5R, CCDC9, WIPF1, DLD, EIF2B1, PCDHGB5, PIK3C2G, UBR4, OPRPN, TMEM212, SBNO1, USP49, CLSTN3, IER3, N4BP3, RPL7, CENPF, MEGF6, CACNA1A, STAG3, LSAMP,
WNT8B, SLC22A7, APOBEC3F, HS3ST3B1, ZNF672, CYP2U1, TM9SF3, RWDD1, UBAC1, FEN1, PDCL, THAP1, NUP205, SENP5, CGGBP1, CDKN2A, CDKN2A-AS1, GMEB2, LMAN2L, TFDP3, MKRN3, YIF1B, CYP2A7P1, FMO6P, ALDOAP2,
NDRG3, SORCS3, USP9X, CEBPB, RSPH6A, GPR107, ACOT11, ZSCAN2, RSU1, EZH1, SLITRK2, TAS2R4, SAP30BP, ZIC4, GRM1, PLK3, HRC, JAG2, NUP85, RPL24, CCR4, EXOG, PTGS2, BAIAP2L2, MTO1,
NFYA, GRIK2, AKIRIN2-AS1, FLJ11710, HMGXB3, RPL23AP53, ATXN3, MFSD11, H3-3B, GNAL, SLC17A7, SEMA4F, HLA-E, INTS7, RAD51D, ZP2, RPS14, RAB14, WDR47, DYNC1H1, MADCAM1, KCNK10, FIRRM, FZD3, MEGF9,
MUC1, ZMYND8, CCNJ, MEF2A, EGFL7, PDX1, ADPRH, RPS18, STK32B, EIF1, ZBTB33, VPS8, GRM7, SLC5A5, TDO2, CDC123, APBA2, MCUR1, OTULINL, LOC100130741, ANGEL2, SOX10, SCAND1, HEXA-AS1, IFNA10,
DDX10, TPM3, NOL9, DAO, RHOBTB3, IL33, LINC00837, TNR, EHMT1, B4GALNT1, FER1L4, ADGRE5, CRYGC, KIAA0509, IBA57, NES, FOXP3, SNRNP27, RPE65, PSG11, SMARCA4, GABRG3, RUNX2, CUL3, POLB,
PRDM13, ZC3H7B, PXDN, PSMD11, GPR88, GLMN, HPS6, IPO4, NDUFAF5, LOC284244, TCL6, CABYR, RPP30, RHEB, BCORL1, FKBPL, MED27, NEU2, INTS3, MSI1, HIF1AN, STAP1, SCRIB, CHMP7, OIP5,
CEP295, BRDT, SLC25A46, ZDHHC6, ADD2, ZNF696, GSTA1, BAG4, PDCD5, MYH15, PPRC1, SHOX, TIMELESS, GPATCH2L, RBM39, CDC23, HUNK, FAM174B, ATF5, ABT1, LIME1, TBC1D29P, LARGE1, SYN2, CCNT1,
GABARAPL3, ICMT, HPCAL4, GP5, ZKSCAN3, ACOX1, SCN10A, HMGN5, WDR44, TEDAR, ERN2, CELF1, RPIA, MPDZ, KIF2C, HSPG2, H2BC13, BMPR1A, DEPDC1, ARHGAP22, NRIP1, STXBP5L, PSMC3IP, HCCS, TENT5C,
REEP2, HIC1, EPHA7, JMJD6, GABRR2, CBLB, RACK1, TEX261, BRMS1, PIN1P1, MSRB2, IP6K2, WDR77, NECTIN1, HTR2A, BNIP3, CPSF6, FOXI1, MRTFA, GOSR2, ACOT13, MFSD1, PXMP2, CYP3A7, ESS2,
EIF5, ZNF136, CEP135, ARHGEF2, CHPF2, SNRPC, AZGP1P1, PREX2, ZNF668, HSPA14, PRKAA2, CYBB, PKP4, DHX30, NGDN, H2AZ1, C13ORF41, SULT4A1, CADM1, HDAC3, MCF2, SPACA1, RPL23A, SLC35A1, PUF60

Gene list: CDK9 knockdown 96h HT29
